Set: FOXO1
Species: Homo sapiens
Database: Harmonizome dataset CM4AI KOLF21J CRISPRi Gene Perturbation Atlas
Description: forkhead box O1. This gene belongs to the forkhead family of transcription factors which are characterized by a distinct forkhead domain. The specific function of this gene has not yet been determined; however, it may play a role in myogenic growth and differentiation. Translocation of this gene with PAX3 has been associated with alveolar rhabdomyosarcoma. [provided by RefSeq, Jul 2008] (NCBI Entrez Gene Database, 2308)
Set type: gene perturbation
Association: gene-gene perturbation associations by differential expression of gene A following perturbation of gene B
Measurement: gene expression by RNA-seq

Increased expression (231):
SELPLG, OR2B6, GLYAT, HORMAD1, APLN, MBD3L3, PAX9, PAX3, LYVE1, APOA2, GPR151, PKP1, SLC6A4, CARD18, XAF1, SDR9C7, CD14, IL22RA1, CX3CL1, MGAM2, UGT1A8, OLFM4, PBOV1, PECAM1, RSPH1,
HIC1, GPAT2, TDO2, PMCH, DDX53, ERAP2, SMCO3, WFDC13, MYO16, NPIPA8, SP7, RFPL3, C3orf22, DEFB124, TMEM217, OR51L1, COX8C, CELA1, OC90, ANKRD30A, CATSPERH, GBP1, ROPN1L, VGLL2, MYH6,
IQCF1, SRPK3, TTR, RNF183, HNF1A, HTD2, LORICRIN, SPATA31F3, CIMIP2A, C8orf90, TMA7B, C20orf204, H3-7, STPG3, KASH5, CCDC198, DLK2, ZAR1L, ATP2B3, ITK, PTPRC, IL12RB1, IZUMO4, HHEX, CD300E,
CYP26C1, SCARA5, SLC22A10, TSGA10IP, CHRD, S100P, MIP, GZMM, GDF10, NHLRC4, CYP3A4, CD79A, IL31RA, ESM1, OR5P3, GHRH, CYP2A6, PYHIN1, SKAP1, GSTA1, SLFN12L, C8orf89, B4GALNT1, PENK, OR4D10,
PRR15L, SLC6A20, FAM25A, MEFV, MOBP, DRD2, FCRLB, CABP7, NOX1, C20orf144, ASTL, CTAGE9, CXCR5, NLRP14, AQP7, HCRT, POF1B, AICDA, TTC16, LRRC46, LRCOL1, C11orf16, NYX, AQP1, KRTAP8-1,
LY6G6C, TAS2R43, CCL22, ANGPTL5, SRD5A2, KCNN4, GJC2, TTC24, SLC17A3, DSC1, IL25, HELT, CCNO, RTN4RL1, CFI, POU4F3, BIN2, NLRP11, HRCT1, LMOD2, BPIFC, PADI1, AKNAD1, MUC19, DYNLT1,
ZNF337, CHRNB3, SEPTIN11, TERF2IP, HM13, PARP14, ARHGAP27, DRG1, CBX3, SUMO2, BTN1A1, RGS7BP, LDHB, UGGT2, CDV3, MORN4, C10orf90, WNT4, C8orf48, ASCL2, SLC11A2, NUP214, GRHL3, PCDHGA12, GJB3,
EGFLAM, SP100, NDUFA6, FCGRT, GDNF, KISS1, SLC39A13, NDUFB1, HAPLN2, CSAG3, USP3, LTA4H, ALKBH8, COPB2, CLCN5, WRNIP1, GPLD1, NSDHL, CFAP96, ZNF235, ZFC3H1, STEAP2, EPB41L4A, CENPO, PIK3CD,
HHIP, MIS18BP1, HNRNPK, EPHA4, FAM171B, ASXL2, PTCHD1, IKBKG, FBXW4, ZNF814, PKN2, QPRT, MTFR1L, MORN3, PPP1R3D, WDR24, FRMD1, CEP44, EGLN1, KIF1A, ELF1, WDR45, BNIP2, WIPF3, OMD,
PNPO, TRIM22, AKAP12, DUSP3, STAT6, ATF1

Decreased expression (131):
TF FOXO1 PAQR6 SLC16A11 SLC5A2 FGF20 SMIM29 RBM41 RSPRY1 ABCC12 BTC MRC1 TNFSF4 NWD2 VPREB3 VWC2L TRAM1L1 CD8A CIROZ FZD1 SPMAP2L C8orf74 REN ADAD2 XKRX
MOV10L1 OVOL3 CALCA IRF5 HBA2 TMPRSS11F CFAP74 P3H4 EFL1 CCN3 CNTNAP4 CHRFAM7A CTSE RBBP8NL CDC20B PIH1D2 CFAP126 CLEC1A RTBDN LCNL1 CEP120 APBB1IP GPR149 PCSK5 ABHD2
CSPG4 KRTDAP RGS22 ZNF660-ZNF197 CEP83 TENT2 VCPKMT HERC4 AAGAB NEK10 CBLB KMT5C HLA-DRA FOXP4 MYOZ3 PRKD1 SGK3 SLC1A2 OSBPL7 SBSPON MAPK8IP1 TM9SF4 WWC3 NFATC4 THOC1
LRIG1 SH2B2 ABCB5 PPP1CC ARID4B MKLN1 FAM120A AGPAT2 TMOD1 BDH2 AUH GNE TCEAL3 MORC2 SV2B TFF3 BBS2 LYRM2 RAB20 PPP1R9A NGEF WNT3A ZMAT4 SLC44A1 TMEM39B
RIOK1 XRCC5 JOSD2 ZIM3 DEK LRRTM3 SUSD4 MTTP ABRAXAS1 TMEM43 GET3 PRDM15 HOGA1 KIF15 ANKRD7 WWP2 CHRDL1 MAN2C1 NELFA STRIT1 NRIP1 CLBA1 MACROD2 FAM227B XRRA1
KDM6A ATP6V1E2 ACSS2 SVBP ZNF277 ZFX
